Dovitinib
Homo sapiens, Enrichr library LINCS L1000 Chem Pert Consensus Sigs

Set type: genes differentially expressed after treatment with a drug or compound
Resource: https://maayanlab.cloud/sigcom-lincs/#/Download

Up-regulated or higher (238):
ABHD4, AIMP2, ALDOB, ALOX5, AMIGO2, AMOTL2, AREG, ARG2, ARHGEF2, ARNT2, ASNS, ASS1, ATF1, ATF3, ATF4, ATP2B1, BACH1, BASP1, BET1, BIRC3, BLNK, BTG2, BTG3, CBS, CCDC90B,
CCL4, CCND2, CCR7, CD40, CD55, CDC42EP3, CDC7, CDH13, CDKN1A, CEBPB, CEBPG, CEMIP, CES2, CFB, CFLAR, CHAC1, CHST2, CLEC7A, CLIC4, CLIC5, COL11A1, CPA3, CSTA, CTH, CXCL10,
CXCL11, CXCL9, CYP26A1, DACH1, DDAH1, DDB2, DDIT3, DDIT4, DNAJA3, DNAJB9, DRAM1, DSE, DYNLT1, EEF1E1, EGFL6, EHD3, EIF2S2, EIF4EBP1, EMX2, EREG, EVI2A, EXOSC8, FAS, FBN2, FDXR,
FEZ1, FGFR2, FKBP4, FPR1, FRY, GADD45A, GBP1, GBP2, GCH1, GDF15, GJA1, GLS2, GNG10, GOT1, GRB7, GREM1, GTF3A, GTPBP2, HACD1, HAX1, HERPUD1, HSPA13, ICAM1, IL10RA, IL1RN,
INHBA, INHBE, INPP1, INSIG1, IRS2, KLK10, KRCC1, KRT81, LAMP3, LAT2, LMO2, LONP1, LSM5, LXN, LY96, MAK16, MAMLD1, MAP3K7CL, MGAT2, MICAL2, MID1IP1, MNDA, MOCOS, MPO, MRPL33,
MS4A1, MSMO1, MT1E, MT1G, MT1H, MT1HL1, MT2A, MTHFD2, MYH10, NAMPT, NAV2, NCF2, NFE2L2, NFKBIA, NNMT, NPY1R, NUPR1, ODC1, P3H2, PCK2, PDGFA, PEA15, PHGDH, PLAC8, PLEK,
PLEKHM1, PLXNB2, POMZP3, POU2AF1, PPP1R3C, PSAT1, PSMB9, PSPH, PTPN6, PTX3, PYCR1, RBKS, REG1A, REG1B, RIN2, RNF187, RNF6, RPS27L, RRAS2, S100A12, S100A14, S100A8, S100A9, SAMSN1, SCEL,
SCNN1A, SDC1, SERPINA1, SERPINB9, SESN1, SGK1, SHMT2, SIAH2, SIRPA, SLC1A4, SLC1A5, SLC25A15, SLC30A1, SLC38A1, SLC38A2, SLC39A14, SLC3A2, SLC7A1, SLC7A11, SLC7A5, SLC7A7, SLC7A8, SLCO3A1, SLCO4A1, SNAI2,
SPINK4, SQLE, STAT1, STC2, SULF1, TAL1, TAP1, TCEA1, TES, TFAP2A, TFRC, TGIF1, THBS2, TIGAR, TIMM9, TM2D1, TMPRSS3, TNFRSF10B, TNFRSF11B, TNS3, TRIB3, TRIM22, TRIM29, TSC22D3, TST,
UBE2E1, UPP1, VCAN, VEGFA, WASF1, WDR41, WT1, XBP1, XPOT, ZBED2, ZBTB18, ZHX2, ZNF586

Down-regulated or lower (243):
A2M ABCA8 ABCC5 ABCG2 ABHD2 AGR2 AHCYL2 AKAP12 AKR1B10 AKR1C1 AKR1C2 AKR1C3 ALDH1A3 ALDOA AMDHD2 ANO1 ANXA6 APOD ARL6IP5 ASRGL1 B2M BAD BBX BCAP31 BIRC5
BMP2 BRD2 BSG CAPZB CARMIL1 CAV1 CAVIN1 CBR3 CD320 CDC20 CES1 CFH CGA CHEK2 CHKA CHP1 CHST1 CLEC2B CLEC3B CLU COBL COL2A1 COL4A2 COL6A1 COL6A2
COL6A3 COL9A3 COLEC12 CP CPQ CPVL CRLF1 CRYBG3 CSTB CYBA CYTL1 DBP DCAF16 DDX3Y DGAT1 DIO2 DIXDC1 DLK1 DPT DYNC1LI2 E2F2 EEF1D EFNB2 EIF4G1 ENPP1
EPHA3 FABP4 FABP7 FAM107A FCGBP FCGRT FLNA FN1 FOXC1 FRZB FYB1 G6PD GAL GALNT7 GLG1 GLIPR1 GNA11 GPC3 GPM6B GPX3 GRB14 GSDMD GSN HACD3 HMG20B
HMGCS2 HNMT HSPA1A HSPA6 HSPA8 HSPD1 IGFBP6 IQGAP2 ISLR ITGA6 ITM2A JAM3 KANK2 KDELR1 KDM5D KIF20A KLF6 KLHL21 LAMA4 LGALS1 LGALS3BP LIMA1 LPP LTBP3 LTBP4
LTF MAGEB2 MAGED1 MAN1C1 MAP2K6 MAST2 MATN2 MCAM MCOLN1 MFHAS1 MGLL MGP MIA MMP7 MSMB MSX1 MTUS1 MUC5B MVP MXRA7 NCALD NDRG1 NQO1 NR2F1 NR2F2
NRCAM NRN1 NTRK2 NUCB1 OLFM1 PAPSS1 PCDH9 PCOLCE2 PCSK5 PCYOX1 PDK3 PDLIM1 PEBP1 PECR PFKL PGAM1 PGC PGK1 PIP PLCB3 PLIN3 PLK1 PLOD1 PLOD2 PLPP3
PLTP PMP22 PNKP POR PRDX1 PRKACB PRKAR2B PRKCB PRL PROM1 PRPF31 PRR5L PTHLH PTPRN2 QPRT RBP4 RNASE1 RNASET2 RPS4Y1 RPS6KA5 S100B SAT1 SCGB2A2 SDC2 SELE
SELENOP SERPINA3 SERPINF1 SLC15A2 SLC26A2 SLIT2 SMARCD2 SNTB2 SOBP SOX4 SPARCL1 SPATS2L SPP1 SPTBN1 SRC SRPX SRPX2 STATH STX1A SYNM TBC1D8 TENT5A THBS4 THOC2 TIMP3
TMBIM6 TMEM160 TOX3 TPD52 TRIM28 TRPM4 TSPAN1 TSPAN13 TSPAN8 TUBA1A TUBB UBE2S UBR5 UTP14A WWTR1 YTHDF1 YWHAB ZKSCAN1
